BRD-K85853281_-666_HEPG2_6.0_h_10.0_um
Homo sapiens, Harmonizome dataset LINCS L1000 CMAP Signatures of Differentially Expressed Genes for Small Molecules

Set type: small molecule perturbation
Association: gene-small molecule associations by differential expression of gene following small molecule perturbation
Measurement: gene expression by L1000 assay

Increased expression (131):
- H2BC5 (H2B clustered histone 5)
- LMO3 (LIM domain only 3)
- GPM6B (glycoprotein M6B)
- CHST1 (carbohydrate sulfotransferase 1)
- STC1 (stanniocalcin 1)
- RCAN2 (regulator of calcineurin 2)
- GULP1 (GULP PTB domain containing engulfment adaptor 1)
- TMSB15A (thymosin beta 15A)
- DACH1 (dachshund family transcription factor 1)
- IDO1 (indoleamine 2,3-dioxygenase 1)
- NDUFB8 (NADH:ubiquinone oxidoreductase subunit B8)
- CDH13 (cadherin 13)
- TCF21 (transcription factor 21)
- KDR (kinase insert domain receptor)
- MAOA (monoamine oxidase A)
- NLRP2 (NLR family pyrin domain containing 2)
- ADGRF5 (adhesion G protein-coupled receptor F5)
- PLAU (plasminogen activator, urokinase)
- THY1 (Thy-1 cell surface antigen)
- TPGS2 (tubulin polyglutamylase complex subunit 2)
- TEK (TEK receptor tyrosine kinase)
- LDOC1 (LDOC1 regulator of NFKB signaling)
- H1-2 (H1.2 linker histone, cluster member)
- LTBP1 (latent transforming growth factor beta binding protein 1)
- CFH (complement factor H)
- CAV1 (caveolin 1)
- GUCY1A1 (guanylate cyclase 1 soluble subunit alpha 1)
- EFEMP1 (EGF-like fibulin extracellular matrix protein 1)
- CD93 (CD93 molecule)
- NMRK1 (nicotinamide riboside kinase 1)
- COL6A2 (collagen type VI alpha 2 chain)
- TIAM1 (TIAM Rac1 associated GEF 1)
- PTGS1 (prostaglandin-endoperoxide synthase 1)
- NDNF (neuron derived neurotrophic factor)
- HLA-DQB1 (major histocompatibility complex, class II, DQ beta 1)
- HOXB2 (homeobox B2)
- HPSE (heparanase)
- ST18 (ST18 C2H2C-type zinc finger transcription factor)
- ZNF586 (zinc finger protein 586)
- FRZB (frizzled related protein)
- MEIS2 (Meis homeobox 2)
- RNASE6 (ribonuclease A family member 6)
- NEBL (nebulette)
- HLA-DQA1 (major histocompatibility complex, class II, DQ alpha 1)
- PSENEN (presenilin enhancer, gamma-secretase subunit)
- MME (membrane metalloendopeptidase)
- COL11A1 (collagen type XI alpha 1 chain)
- PPFIBP1 (PPFIB scaffold protein 1)
- EGFL6 (EGF like domain multiple 6)
- STS (steroid sulfatase)
- INA (internexin neuronal intermediate filament protein alpha)
- PRKCI (protein kinase C iota)
- TPSAB1 (tryptase alpha/beta 1)
- NRP1 (neuropilin 1)
- NMU (neuromedin U)
- ADIRF (adipogenesis regulatory factor)
- CHI3L1 (chitinase 3 like 1)
- ARL4C (ARF like GTPase 4C)
- MEF2C (myocyte enhancer factor 2C)
- CAV2 (caveolin 2)
- PLAAT4 (phospholipase A and acyltransferase 4)
- GNG11 (G protein subunit gamma 11)
- CES2 (carboxylesterase 2)
- TRHDE (thyrotropin releasing hormone degrading enzyme)
- C1orf54 (chromosome 1 open reading frame 54)
- RGCC (regulator of cell cycle)
- IL7R (interleukin 7 receptor)
- DPYD (dihydropyrimidine dehydrogenase)
- NUPR1 (nuclear protein 1, transcriptional regulator)
- KCNJ2 (potassium inwardly rectifying channel subfamily J member 2)
- EVI2A (ecotropic viral integration site 2A)
- GUCY1B1 (guanylate cyclase 1 soluble subunit beta 1)
- SPINT1 (serine peptidase inhibitor, Kunitz type 1)
- ALOX5 (arachidonate 5-lipoxygenase)
- ST6GALNAC5 (ST6 N-acetylgalactosaminide alpha-2,6-sialyltransferase 5)
- DKK3 (dickkopf Wnt signaling pathway inhibitor 3)
- PECAM1 (platelet and endothelial cell adhesion molecule 1)
- EXPH5 (exophilin 5)
- MDFIC (MyoD family inhibitor domain containing)
- FCN3 (ficolin 3)
- ESM1 (endothelial cell specific molecule 1)
- SLCO3A1 (solute carrier organic anion transporter family member 3A1)
- NBL1 (NBL1, DAN family BMP antagonist)
- YWHAE (tyrosine 3-monooxygenase/tryptophan 5-monooxygenase activation protein epsilon)
- RAPGEF5 (Rap guanine nucleotide exchange factor 5)
- AEBP1 (AE binding protein 1)
- AQP1 (aquaporin 1 (Colton blood group))
- LAMP3 (lysosome associated membrane protein 3)
- SCNN1A (sodium channel epithelial 1 subunit alpha)
- MAP7 (microtubule associated protein 7)
- GPNMB (glycoprotein nmb)
- VIM (vimentin)
- FLT1 (fms related receptor tyrosine kinase 1)
- JCAD (junctional cadherin 5 associated)
- PTPRC (protein tyrosine phosphatase receptor type C)
- TCF4 (transcription factor 4)
- ZNF532 (zinc finger protein 532)
- COL10A1 (collagen type X alpha 1 chain)
- RBX1 (ring-box 1)
- BSG (basigin (Ok blood group))
- EID1 (EP300 interacting inhibitor of differentiation 1)
- DOK5 (docking protein 5)
- CTSS (cathepsin S)
- GJA1 (gap junction protein alpha 1)
- FTH1 (ferritin heavy chain 1)
- XIST (X inactive specific transcript)
- FGFR3 (fibroblast growth factor receptor 3)
- KCNS3 (potassium voltage-gated channel modifier subfamily S member 3)
- GAS6 (growth arrest specific 6)
- CEP15 (centrosomal protein 15)
- CCND2 (cyclin D2)
- HPGD (15-hydroxyprostaglandin dehydrogenase)
- PLVAP (plasmalemma vesicle associated protein)
- NUAK1 (NUAK family kinase 1)
- SULF1 (sulfatase 1)
- ITGA3 (integrin subunit alpha 3)
- TMEM158 (transmembrane protein 158)
- TUBA1A (tubulin alpha 1a)
- CDH1 (cadherin 1)
- EIF5A (eukaryotic translation initiation factor 5A)
- CYP4B1 (cytochrome P450 family 4 subfamily B member 1)
- KCNK3 (potassium two pore domain channel subfamily K member 3)
- RCBTB2 (RCC1 and BTB domain containing protein 2)
- PFKM (phosphofructokinase, muscle)
- MSR1 (macrophage scavenger receptor 1)
- SLC39A8 (solute carrier family 39 member 8)
- ZNF423 (zinc finger protein 423)
- 1060P11.3
- LAPTM5 (lysosomal protein transmembrane 5)
- CHMP5 (charged multivesicular body protein 5)
- GMFG (glia maturation factor gamma)

Decreased expression (157):
ABCF3, ADO, AKAP12, ALB, ALDH1A1, ARG1, ASXL2, ATXN1, AURKA, BRPF1, CCNA2, CCNF, CDC25A, CDCA4, CDK7, CDKN1A, CDKN1B, CEBPA, CEBPB, CEMIP, CENPA, CENPF, CEP76, CHD1, COL9A3,
CTR9, CTSH, CXCL12, CYP1A1, CYP1B1, DDIT4, DDX21, DHRS2, DKK1, DNAJB1, DUSP6, EGR2, EIF4A3, ELL2, ELP1, EZH2, FASTKD5, FOSL1, FOXJ3, FOXO3, GABRP, GDF15, GGNBP2, GOLGA8A, GRWD1,
GTPBP4, HERPUD1, HEXIM1, HNRNPA1, HNRNPDL, HOMER1, HOXC6, HSPA1A, HSPA8, HSPH1, ID2, IDI1, IER3, IMP3, INPP4B, IQGAP2, ISG20L2, JARID2, JMJD6, KRT17, LARP4B, LTF, MAK16, MAP3K4, MARCKS,
MARCKSL1, MAT2A, MBNL2, MCM10, MED1, MED13, MRFAP1L1, MSH6, MTMR4, MYC, NET1, NFIL3, NFKBIA, NOP56, NRBF2, NRIP1, NUP62, NUP98, OXTR, PCM1, PHLDA1, PIK3R1, PNN, POLG2, PPFIBP2,
PPP1R12A, PROM1, RANBP2, REV3L, RNMT, RPL36AL, RPP38, RPS11, RPS6KA1, RRAS2, RRS1, S100P, SACS, SCAF8, SETD2, SETD5, SIAH2, SLC19A2, SLC22A3, SLC5A6, SLC6A14, SLC7A11, SMAD1, SMAD3, SMAD7,
SNTB1, SNX11, SORL1, SOX4, SRSF7, STK17A, SUV39H1, TAF1D, TASOR2, TBP, TCN1, TENT5A, TESC, TEX10, TFF1, TFF3, TGFBR2, TGFBR3, TIMM9, TNFRSF10B, TOP2A, TRAF4, TSC22D2, TSKU, USP1,
WAC, WDR6, WEE1, WIPF2, XBP1, ZFP36L1, ZNF451
